Organism: Rattus norvegicus
Source: Enrichr library DrugMatrix
Set type: genes differentially expressed in rat or human cells and tissues after a compound
Resource: https://ntp.niehs.nih.gov/drugmatrix/

Up-regulated or higher (291):
Acyp1, Akap12, Alox15, Amfr, Anapc5, Ankrd10, Ankrd13c, Anxa1, Arf4, Arf5, Arhgap11a, Arl8b, Atad1, Atp1b3, Atp2b1, Atp5f1a, Atp5f1d, Atp5mc1, Atp5mc2, Atp5mf, Atp5po, Atp6v1a, Bkgd, Bpgm, Bst1,
C17h6orf62-ps1, C18h18orf54, Calm2, Calm3, Canx, Capn7, Ccdc47, Ccl6, Ccna2, Ccni, Ccnl1, Ccnt2, Cd1d1, Cd36, Cd37, Cd44, Cd48, Cd53, Cd74, Cdc25b, Cdc42, Cdc50a, Cdip1, Cdk1, Cdkn2c,
Cdkn3, Ceacam1, Cenpt, Cept1, Cert1, Cfl1, Churc1, Cic, Clk3, Clta, Cltc, Cnot10, Commd8, Copb2, Cr1l, Cs, Cxxc5, Cycs, Dalrd3, Ddx54, Dennd5a, Dnajc9, Dnmt1, Dock8, Dstn,
Dusp7, Dynll1, Dyrk2, Eef1e1, Eif3h, Eif4e, Eif5b-ps1, Fbxl5, Fbxw5, Fem1b, Fgf9, Fth1, Fundc1, Gabarap, Gclm, Gdi2, Gins1, Glcci1, Gmfg, Gripap1, H2ax, H2az2, Haus4, Hmbs, Hmga2,
Hmgb1, Hmgb2, Hmgn1, Hnrnpa1, Hnrnpf, Hnrnpk, Hnrnpm, Hp, Hp1bp3, Hspe1, Ifit1, Ifngr1, Ilk, Irak1, Ivns1abp, Jak3, Jchain, Jmjd1c, Kdelr2, Kmt5a, Krt15, Ldha, Ldhal1, Lgals3, Lig4,
Lmbrd1, Lmo4, LOC366772, LOC498277, LOC685548, Lrrfip1, Lsm12, Lsm14a, Lsm5, Lypla2, Macroh2a1, Maf, Mcm5, Mdh2, Memo1, Mgst1, Mki67, Mmp14, Mpst, Mrps30, Mthfd2, Mxd4, Nap1l4, Napa, Ncapd2,
Ndel1, Ndufb10, Ndufb5, Nedd8, Nek9, Nid2, Nipsnap3a, Nme2, Nnt, Npm1, Nxt1, Pcbp1, Pdia3, Pdpk1, Pgk1, Pgls, Pkib, Pnrc1, Polr2f, Polr2g, Pon2, Popdc2, Ppm1a, Ppp1cb, Ppp2r1b,
Prdx1, Prdx2, Prdx4, Prg2, Prim1, Prkdc, Prpf39, Prps1, Psma2, Psma4, Psma5, Psma6, Psme2, Ptcd3, Ptpn6, Ptprc, Rab27a, Rab5if, Rack1, Ran, Ranbp9, Rbm25, Rbm39, Rbm8a, RBMXRT,
RGD1564906, Rhog, Rnasek, Rnf10, Rnpc3, Rpl10, Rpl10a, Rpl12, Rpl29, Rpl32, Rpp14, Rps10, Rps11, Rps19, Rps20, Rps5, Rps6, Rps7-ps20, Rps8, Rpsa, Rraga, Rrm1, Rsad2, Runx1, S100a9,
Sdf4, Sec11a, Selenof, Selenoh, Selenow, Serbp1, Sertad2, Slc35e3, Slc38a2, Slc40a1, Snrnp27, Snrpb, Snrpel1, Snx5, Son, Sptbn1, Srgn, Srsf11, Ssr2, Stap1, Stk10, Stmn1, Stradb, Stt3b, Supt16h,
Swi5, Tacr1, Tagln2, Tcp11l2, Tfrc, Tgoln2, Thada, Tjap1, Tk1, Tlnrd1, Tmcc2, Tmed2, Tmed7, Tmed9, Tpt1, Tram1, Tsc22d4, Ttyh3, Tuba1b, Tubb5, Txn1, Uba2, Ube2b, Ube3c, Ubl3,
Ubr7, Uhrf2, Uqcrc2, Uqcrh, Urod, Usp14, Usp33, Vim, Wbp1l, Xpo7, Ybx3, Ypel4, Zfp36l1, Zfp598, Zfp638, Zfx

Down-regulated or lower (309):
Abcb10 Abtb1 Abtb2 Acp5 Actl6a Adam15 Adora3 Aif1 Akr1a1 Alas2 Alox5ap Anapc11 Anapc15 Anapc2 Ap2m1 Apoa1 Arap1 ARD1 Arhgdib Arhgef3 Arl4a Arpc1a Arrb2 Asxl1 Atg101
Atp1a3 Atp6v0b Atp6v1c1 Bach1 Banf1 Bap1 Bcas2 Bloc1s2 Btf3 Bysl Ca2 Capn15 Cavin2 Cbln2 Cc2d1b Ccr5 Chd4 Chst10 Chtopl1 Cisd1 Clk4 Cmpk1 Cndp1 Cnot9 Col10a1
Col1a1 Cops4 Copz1 Cotl1 Cpeb4 Csde1 Cstb Ctdsp1 Cxcl12 Cyb561a3 Cyp1b1 Dapk1 Dazap1 Ddx1 Deaf1 Dek Dennd4b Dhrs1 Dohh Dpp7 Dusp2 Eef1b2 Eif2s1 Eif3g Emb
Emc3 Emc6 Erp29 Exoc3l4 F5 Faap24 Fam120a Fancd2 Farsb Fbl Fcf1 Fcgrt Fcna Fcnb Fermt3 Fgl2 Flna Gar1 Gars1 Gata1 Gda Ggh Glod5 Gnb1 Gpc1
Gpsm3 Gpx3 Grn Gss Gsta2 Gtpbp2 Guk1 H1f0 Hal Hbs1l Hcfc1r1 Hemgn Hipk1 Hk1 Hmgn3 Hopx Hspa8 Ibsp Icam2 Igfbp5 Ip6k1 Irf9 Isca1 Isca2 Itm2c
Kansl2 Kat2b Katnbl1 Kcna2 Kcnn4 Kel Khk Kifc1 Klf4 Kmt2b Lamtor1 Lcn2 Lgals3bp LOC120102456 Lrba Lrg1 Lsp1 Lyz2 Maf1 Mag Manbal Manf Map2k5 Marf1 Mat2b
Mbd3 Mgat3 Mif Minpp1 Mmp2 Mmp9 Mob2 Mpp1 Mrps5 Mrto4 Msrb1 Mta2 Ncln Ndufb8 Nedd4 Nkg7 Nlgn2 Npc2 Nptxr Nrbp1 Nsmaf Nsun2 Nup210 Odc1 Orm1
Ostf1 Pabir1 Papss1 Pcolce Pcsk7 Pecr Pfdn1 Pgap6 Pik3cd Pip5k1c Pklr Plac8 Plbd1 Plbd2 Pld2 Pmvk Polr2c Polr2i Ppp1ca Ppp1r18 Ppp1r9b Ppp4r3a Prc1 Prelid1 Prf1
Prph Prpsap2 Psmb10 Psmb3 Psmb7 Psmc4 Psmd13 Psmd3 Psme1 Psme4 Ptp4a3 Ptpa Ptpn18 Ptprj Pts Puf60 Pycard Rab24 Rabl6 Rai14 Rasa3 Rbbp6 Rbm22 Rbm3 Rbpms2
Rere Rexo2 RGD1563521 Rgr Rhoc Rmnd5a Rnps1 Rpl21 Rpl39 Rpl6 Rps17 Rps3a Rrp7a S100a4 Sae1 Samm50 Sars1 Scn4a Sdcbp Sdhb Selenop Septin1 Septin5 Serp1 Serpina3m
Serpini2 Sert1 Setd1a Sf3b2 Sft2d1 Sh3bgrl3 Skap2 Slc6a18 Slc7a1 Slc7a7 Slc7a9 Slpi Smad5 Smco4 Sms Sparc Spc24 Spp1 Src Srd5a3 Srsf5 Stmp1 Sub1 Sumo3 Syk
Taldo1 Tfdp1 Tgfbr1 Thpol1 Timm23 Tln1 Tmem14c Tmem176a Tmem256 Tmem50a Tnc Tnfsf12 Tor1aip1 Tp53 Tpm4 Tpsb2 Trak2 Trappc1 Triobp Tubb4b Tyrobp Ube2f Ube2z Ubqln4 Ucp2
Unc119 Usf2 Vdac2 Vsir Ypel3 Ywhag Ywhah Zfand6 Zranb3

Gene list: Bleomycin A2-12 mg/kg in Saline-Rat-Bone marrow-0.25d
